Organism: Homo sapiens
Source: Harmonizome dataset CMAP Signatures of Differentially Expressed Genes for Small Molecules
Set type: small molecule perturbation
Association: gene-small molecule associations by differential expression of gene following small molecule perturbation
Measurement: gene expression by microarray

Increased expression (99):
ABCF2, ACSL4, AGPAT3, ARHGAP4, ARIH2, ARNT, ATP8B2, ATRX, CCKBR, CCNO, CCPG1, CDC25A, CLBA1, COL4A4, CRIP1, CRYBG2, DNMT3A, ENTREP1, EXOC7, GIMAP5, GRM1, H2AC14, HLA-C, IFI27, IFI6,
IFITM1, IGFBP5, IL22, IL6R, ING4, IRF4, JRK, KAT2A, KCNJ3, KHSRP, LDB1, LILRB3, LIME1, LMNB1, LRRC61, MAP3K5, MAPK8IP3, MICALL1, MINK1, MMP15, MUC1, MYCL, NR2F1, OTUD3, PCDHGA10,
PDGFA, PHC3, PLPP3, PPIL2, PRKD3, PTPN21, RANBP3, RARG, RPGR, RPS6KA5, RRP12, SAMD4A, SAMD9, SDHD, SEC63, SH3BP2, SLC44A1, SLC7A8, SMR3A, SNCG, SPINK5, SRPX, SSX1, STK3, STRN,
SUGP1, TAF1, TNFAIP3, TPP1, TRAF2, TRAK1, TRIM14, TRMT1, TRPM3, TUBG2, ULBP2, VEGFC, VIPR2, ZBTB43, ZMYM2, ZNF273, ZNF318, ZNF329, ZNF37BP, ZNF576, ZNF639, ZNF747, ZSCAN26, ZSCAN32

Decreased expression (96):
VWA1, PILRB, STEEP1, C1orf115, TOPORS, KCNN4, HLA-DRB1, CTAGE9, GPR19, FBXO31, CCDC170, SH3BGR, PLD3, MITF, OR7E47P, FSTL3, TRIM66, AKR1C3, SCAI, PRR14L, TPST2, TBL3, MVD, SREK1IP1, IL17RA,
ATF3, SNORA21, LOC202181, NR1H3, SHARPIN, FBRS, CASP3, PRR15L, FLT4, KIFAP3, UBXN6, TIMM50, EAF2, SCGB2A2, DEPTOR, BBS1, EFNA3, TRAPPC13, C1orf35, NAGPA, BCCIP, CENPT, SEZ6L2, KCNMB3, CAPG,
ERN2, KCTD15, DHX57, MC1R, INF2, HTRA1, VAV1, PTPRU, CARD8, LMCD1, MNS1, FCHSD2, DNAJC22, STAG3L4, CRABP1, USP5, LRFN3, CNNM4, JADE3, ZNF552, ZNF768, PAQR6, WDCP, RBL1, BBC3,
SLC9A1, OBI1, LMNB2, WDR19, CTSK, FAM114A1, LY6D, PKD2, POLE, PPP4R3B, ZNF141, FCHO1, SCMH1, NCAM2, ZNF23, SKA1, ZNF573, FERRY3, ARHGEF16, NLK, KMT5A

Set: racecadotril-6231
